Organism: Homo sapiens
Source: Enrichr library RNAseq Automatic GEO Signatures Human
Set type: genes differentially expressed between conditions of a GEO RNA-seq study

Up-regulated or higher (250):
WWC3, TAF1A, GRB10, ZNF182, HLA-B, INPP4B, SNX12, CALCRL, ZNF253, SLC35F1, LTBP1, TUFT1, FLII, PDLIM5, CNEP1R1, GPRIN3, OAS3, AJUBA, ARID3B, ELMO2, JPT1, MRC2, AFG3L1P, TES, DDR2,
GPR158, CERCAM, TTC9, ITGA5, KIRREL1, NBPF11, LOXL4, DMD, GNAO1, GRIK2, MYH9, CDH17, CASP4, SYNPO, DRAM1, DYNC2H1, ANKFY1, ECM1, NECTIN2, CLSTN2, MTMR9, UBE3B, DDIT3, PHLPP2, GPR137B,
ZNF429, LGALS3BP, ZBTB4, ELF4, NACC1, ZNF737, RAB11FIP5, SRSF12, IGDCC4, ARHGEF18, NCOR2, MAGEC1, MYL12A, GBP1, ZNF93, ANXA3, FUCA2, DOT1L, SLITRK5, HEPH, ZNF134, PTPRK, FAR2, PDLIM7, TTC7A,
SPATA2, SIPA1L1, LYN, IL13RA2, WIPF3, FHL2, SPRYD3, WTIP, SBF2, RNF111, ZNF778, GTF2IP12, MTMR3, GCC1, TRIM66, FBXO31, ACTA2, IQGAP3, EEIG1, DCST2, GASK1B, HES4, SH3GL2, GAK, ARMC8,
PPARG, PITPNM2, AC125232.1, MYO1D, CDC14A, CCND1, VSIR, RUBCNL, HCRTR2, NPR3, USH2A, ATRNL1, RBPMS, NACC2, NOL4L, SYBU, ZNF736, FYCO1, EPHA2, LIMCH1, EMP3, FAM114A1, DTX3L, RP11-384K6.6, AHNAK,
ZNF526, PBX3, PUDP, XDH, MAMDC4, ITGBL1, ANXA1, CDC34, SLC9A9, MTF1, TMEM236, CCDC69, NBPF12, TMEM184B, COL24A1, CDC25A, MAGEA10, SMR3B, RBPMS2, ZFTA, REEP4, ZSCAN32, CLIP4, RNH1, SQSTM1,
ZSCAN20, LIMK1, EZR, FAM222B, OLFML3, CIART, ARHGEF33, CCN3, ZNF850, IQGAP1, CSF1, CACNB1, MRAS, C2orf72, SPON1, ADGRG6, ZNF10, NPR2, AMBN, TECPR2, CSRP1, RNF216P1, HEG1, LINGO1, ZNF280C,
NRBP1, PLEKHB2, LMBR1L, FAM13C, DST, MKNK2, SPSB4, GREB1L, SLC9A1, ZSCAN12, AGO2, AGPAT3, FOXO6, NR1H2, GXYLT2, TRIM68, SOBP, TESC, LAMA3, SDK2, XAGE1A, CELSR1, XAGE1B, BOK, BTBD10,
HIF1AN, TLE4, SEMA4C, PLAGL2, HLA-C, SGPL1, SHCBP1, HIC2, ZNF184, LAMC1, R3HDM4, VWA7, OSBP2, CNTNAP1, RYR2, CA13, CMTM3, ERBB2, SERPINF1, ADGRG1, EPPK1, ANKRD52, SFMBT1, FAM149A, WIPF1,
NOTCH3, CRABP2, KCNJ12, C5orf63, PAM, F10, RIMS2, LATS2, COX19, LRIG2, MYH1, MPDZ, NES, TSTD2, COQ2, MAPK1, TMEM79, BCL3, SH3RF2, PLXNA1, ANKIB1, TNRC6A, GFI1, CPS1, TMEM200A

Down-regulated or lower (250):
ABCB1, ABCB7, ABRACL, ACSL4, AL513523.1, AL513523.2, AL589743.1, ALDH1A1, AR, ASH1L, ATP11C, ATP5PB, ATP6V1A, B4GALT7, BARHL2, BCAP29, C1D, CADM1, CARMIL2, CD200, CD4, CDH12, CDX2, CEP170, CMC2,
CNTNAP3B, CNTNAP4, COL13A1, COMMD9, COQ7, COX16, CREB3L4, CTAG2, CXXC4, CYB5R1, DAB2, DARS1, DCLK2, DDX1, DDX28, DENND6A, DERL3, DGAT2, DIXDC1, DLC1, DNAJB1, DUSP1, DUSP6, ECRG4, EEF1A2,
EGFLAM, EGR1, EID2, EIF3H, EIF3L, EIF4EBP2, EMB, EMX2, EPHB1, ERG, ETV5, FADS1, FAM20C, FAM217B, FBXW7, FGF10, FOS, FOSB, FRAT2, FRMD3, FXYD5, FZD10, FZD8, GABARAP, GALNT1,
GCAT, GPC4, GREM1, HAT1, HDC, HES1, HEY1, HIGD2A, HOXA13, HOXC10, HOXC11, HOXC12, HOXC13, HSP90AA1, HSPA1B, HSPA8, HSPH1, ID1, ID2, ID3, IGF2, IL18R1, INHBB, INTS13, IPMK,
IRF2BP1, IRS2, IRX2, IRX2-DT, JUND, KCNAB1, KCNJ15, KIF1A, KLF9, KNG1, KRT39, LBH, LBHD1, LDB2, LDLRAD4, LEF1, LITAF, LIX1, LPAR3, LRFN5, LRRC75A, LYRM2, MAGT1, MAP7D2, MEGF11,
MEP1B, MPP4, MPZL1, MRFAP1L1, MRPL45, MRPS21, MYC, MYCBP, MYH7B, NACA, NAP1L1, NDUFB5, NECTIN3, NEGR1, NEXN, NFIX, NOP53, NR2F1, NR2F2, NRN1, NSRP1, OPLAH, ORMDL2, PA2G4, PACS1,
PCDH19, PDZRN3, PHACTR1, PIK3IP1, PLK2, PLPP3, PLXNA4, PNPLA8, PODXL, POU3F3, PPIG, PSMA4, PTCH1, PTPN1, PXK, RAB10, RAB6B, RADX, RALBP1, RASA3, RBBP4, RGMB, RIMKLA, RNF180, RNF8,
ROCK1, RPL21, RPL23, RPL23A, RPL26, RPL35A, RPL3P4, RPL4, RPL5, RPL7, RPL9, RPS13, RPS23, RPS24, RPS25, RPS27L, RPS6KL1, RPUSD1, RUVBL1, SAR1A, SEPTIN6, SERAC1, SFXN3, SHISA6, SHISA9,
SIX2, SLC25A6, SLC35F2, SLC35F3, SLC44A1, SMARCA1, SMARCA2, SMOC1, SNX5, SPAG17, SPIN4, SPINK5, SQLE, SSR3, ST13, STARD4, SULF1, TAF3, TBX3, TCEAL1, TCEAL9, THEM6, THSD7B, THTPA, THUMPD1,
TIMMDC1, TLE1, TLE3, TLX1, TMEM185A, TMEM185B, TMEM97, TMX4, TOMM20, TP53I11, TRIM24, TRMT10C, TSEN2, TSPAN5, UBE2U, UGT2A3, UPF3B, URI1, UTP11, UTP3, VPS37B, WDFY4, WIF1, WNT10A, ZFPM2

Set: Multi-Omics Approach Aldh1A1 Lipid GSE121043 1
Study: GSE121043
